# 17-betaestradiol Oviduct epithelial cell line 1 nM GSE67207

Organism: Mus musculus
Source: Enrichr library RNA-Seq Disease Gene and Drug Signatures from GEO
Set type: genes differentially expressed between conditions of a GEO RNA-seq study
Resource: http://www.ncbi.nlm.nih.gov/geo/

Up-regulated or higher (496):
Samd4 Gpx1 Lrp2 Pea15a Ccdc88c Naaa Atp6v1b2 Anxa2 Emx2 Mknk2 Rheb Ctns Fstl1 Slco4a1 Csrp1 Zfp52 Ilk Mvp Abracl Atp6v1g1 Jak2 Cap1 Ints4 Lamb3 St6galnac2
Eif3f Col4a4 Gnb1 Sestd1 Foxk1 Tmem176a Bmp2k Trim2 Fut8 Wfs1 Dkk3 Dpysl3 Hmgcs1 Tmsb10 Tpcn1 Cirbp Myh14 Xbp1 Serp1 Tceal8 Dhrs9 Stard4 Plet1 Igfbp7 Ssr3
Esyt2 Scd2 Cobl Actb Bnc1 Loxl4 Phlda1 Ehd2 Creb3 Calr Slc35g1 Neu1 Errfi1 Psma6 Pard3 Mtpn Tspan8 P4hb Atp1b1 Ptbp3 Trrap Actn1 Pcsk6 Bex3 Usp46
Pepd Gng12 Znrf2 Sgms2 Skil Dsp Tspan31 Rybp Rap1gds1 Castor2 Dusp3 Sec23a Tmem266 Anxa1 Ccni Itpk1 Vopp1 Pgr Krt8 Cd24a Tspan13 Nt5dc3 Ptger4 Vasp Ywhaz
Pdia6 Dcn Tmsb4x Capns1 Sypl1 Tgfb2 Rdx Lcorl Rab10 Mtus1 C3 Palm Rhob Myadm Crybg3 Rasl11b Sort1 Stat3 Nfe2l1 Pls3 C130074G19Rik Arhgef3 Adam8 Anxa5 Dpp3
Foxc1 Kit Elovl5 Selenoi Ier3 F3 Heatr5a Npr3 Mast2 Ceacam1 Aoc1 Gdf6 Arpc1b Plau Gvin2 Fgd3 Krt7 Dbndd2 Mboat2 Ltbp1 Bag1 Tanc1 Ppp2r5b Akr1a1 4930523C07Rik
Bcam Plekhb2 Tmt1a Myo1d Actg1 Scarb2 Tmem176b Ergic1 Gls Cdc42bpb Acta2 Cd151 Asap2 Myo18a Mmp2 Fnbp1l Ldlr Rras2 Actr3 Adam9 Pros1 Klf6 5031439G07Rik Sh3pxd2a Aif1l
Tm4sf1 Rlim Synpo Gadd45g Ccn1 Add3 Cd9 Oxct1 Atl2 Reep3 Wnt7b Bst2 Cryab Myl6 Mapk4 Tpm4 Rbbp7 Hspb1 Basp1 Fam171a1 Cds1 Tceal9 Midn Calu Vldlr
Dnm2 Oxr1 Slc39a1 Hmgb3 Rnf141 Adm Lmo7 Mlec Dusp1 Kif16b Slc35e2 Sema4a Vav2 Aff4 Cdk18 Rhoc Mgat5 Cyp51 Serpinb9b Mospd2 Nt5e Kif5c Fhl1 Ccnd2 Gnai2
Spp1 Nadk Rap1b Ghr Add1 Gab2 Ube2h Ecm1 Itgb1 Trp53inp2 Cfl2 Krt18 Itga5 Sgk1 Anxa3 Akt3 Dstn Nsdhl Ntn1 Itpr1 Pmepa1 Bmp6 Adh7 Net1 Eva1a
Vim Hyal1 Coro1c Map3k14 Mid1ip1 Il6st Lima1 Me1 Tgfb3 Gm16485 Itch Dusp2 Frk Klhl2 Sdcbp Lpar1 Ehd1 Vcl Bcas1 Arfgef1 Kazn Anxa7 Actr2 Bzw2 Anxa11
Adamts5 Chst11 Dnaaf9 Zbtb38 Kif1c Micu1 Tm9sf3 Cast Gas7 Slc1a5 P4ha2 Tmpo Ephb6 Blnk Capn5 Gpx3 Gprc5c Srd5a1 Pdlim5 Stk25 Ankrd46 Dynlt3 Nus1 Kat2b Chmp4b
Esyt1 Fbxo7 Rac1 Loxl2 Hipk1 Pak2 Tmed10 Vwa5a Pik3r1 Scin Cpm Ap2b1 Trpv4 Tmem164 Epb41l3 Gm28661 Tmem184b Lpp Ctnnd1 Tagln Rdh10 Npr2 Sox9 Ugp2 Slc37a1
Fabp5 Ccn2 Bhlhe40 Sorcs2 Ubc Sft2d2 Ctsb Appbp2 Clmn Prkx Lgr6 Nhlrc2 Tuba1a Hsd17b7 Arl5a Spty2d1 Dcdc2a Pxk Flnc Sema3f Msrb3 Padi2 Gadd45a Cab39 Syne2
Flnb Trio Col4a3 Lims1 Cd47 Gclc Pim1 Tpm2 Plekhm1 Clint1 Greb1 Fam120a Gm6166 Acsl4 Ostf1 Ano6 Clca3b Cys1 Wwc2 Sema3c Wdr1 Taok3 Dync1i2 Gdi1 Ankrd13a
Chpt1 Cd164 Prom1 Btbd3 Lpl Pbx1 Ctnna1 Rab11fip2 Arpc5 Farp1 Krt19 Wnk2 Tagln2 Kidins220 Proser2 Lgals3 Cgnl1 Raph1 Kif13a Twsg1 Tax1bp3 Ppp3ca Prickle1 Aldh1a2 Rnf19a
Bcl9 Sat1 Haus4 Irf2bpl Stx7 Sprr1a Lss Slco3a1 Padi1 Plec Nfkbia Hk2 Tgm2 Elf3 Cd200 Gvin1 Msmo1 Alcam Map4 Slc9d1 Hsd17b11 St3gal1 Flna Ern1 Ugcg
Dtnb Maff Ets2 Sqle Slc14a1 Adgrg1 Pcyt1a Xpnpep1 Ehbp1l1 Arpc3 Rell1 Pax8 Chd9 NAT6 Ywhah Creb3l2 Tpm1 Surf4 Tex2 Osbpl8 Prr15 Cald1 Nr3c1 Thbd Rhpn2
Ppfibp2 Ankrd1 Rab22a Gsk3b Arhgap21 Cttn Dhcr24 Anxa6 Cnn2 Pfkp Gpc4 Rdh11 Glipr2 Shpk Myl12a Ankrd6 Ubqln4 Rrbp1 Tnfaip3 Glud1 Cotl1 Ass1 Lxn Taldo1 B4galt5
Itgav Dcbld2 Bcat1 Fgfrl1 Fhl2 Slc41a2 Itm2b Nedd9 Ajuba Herc2 Coro1b Creb5 Sh3kbp1 Zdhhc3 Rps2 Plekha5 Prrc2c Rtn4 Atp1a1 Atp11a Tln1

Down-regulated or lower (497):
Aars1 Abcc1 Abce1 Abcf2 Aco2 Adamts1 Adcy6 Aebp1 Afap1 Afdn Agpat3 Agrn Ahnak Ank3 Ankrd11 Ankrd52 Anp32b Apex1 Aplp2 App Arhgdia Arhgef12 Arhgef17 Arnt2 Atic
Atp5f1a Atp5f1b Atp6v1c1 Atrx Atxn2l Axl Baz1b BC021891 Bclaf1 Bicc1 Birc6 Btg1 Bzw1 Cacna1g Cad Cand1 Canx Caprin1 Cav1 Cavin1 Cbx3 Cbx5 Ccar1 Ccdc50 Ccdc80
Ccn4 Ccnd1 Ccng1 Cct2 Cct3 Cct4 Cct5 Cct7 Cct8 Cd63 Cdh16 Cdh2 Cdh6 Cdk1 Cdk4 Cdv3 Cep170b Cfl1 Chd3 Chd4 Clcf1 Clcn5 Cldn1 Cltc Cluh
Cnbp Cnn3 Cnot1 Cobll1 Col12a1 Col18a1 Col4a1 Col4a5 Col4a6 Col5a2 Cp Cpsf6 Crim1 Cse1l Csf1 Ctps1 Ctsd Ctsl Cyb5b Nopchap1 Dag1 Dclk3 Ddb1 Ddx1 Ddx21
Ddx39a Ddx3x Ddx5 Dek Dhx15 Dhx9 Dnmt1 Dync1h1 Eef1a1 Eef1b2 Eef1d Eef1g Eef2 Eftud2 Ehd4 Eif2s3x Eif3a Eif3b Eif3c Eif3l Eif4a-ps4 Eif4a1 Eif4b Eif4g1 Eif4g2
Eif5 Eif5a Eno1 Eno1b Epha2 Eprs1 Esd Ewsr1 Fads1 Fads2 Fam107b Fasn Fat1 Fbln2 Fhod3 Fkbp4 Frmd6 Fst Fth1 Ftl1 Fus G3bp1 Gapdh Gart Gja1
Glis2 Gm10275 Gm13394 Gm15459 Gm15500 Rpl35rt Gm21092 Ahcyl Rps7-ps3 Gmps Gnl3 Got2 Gpx4 Gtf2i Gxylt2 H2az1 H3f3b Hcfc1 Hdac6 Hdac7 Hdgf Hectd1 Heg1 Hells Hmgb1
Hmgn1 Hnf1b Hnrnpa1 Hnrnpa2b1 Hnrnpa3 Hnrnpab Hnrnpc Hnrnpdl Hnrnpf Hnrnph1 Hnrnpk Hnrnpl Hnrnpm Hnrnpu Hprt1 Hsp90aa1 Hsp90ab1 Hsp90b1 Hspa8 Hspa9 Hspd1 Hspg2 Huwe1 Id2 Ipo7
Itga3 Ivns1abp Kars1 Khdrbs1 Kif23 Kirrel1 Kpnb1 Lad1 Lama5 Lamb1 Laptm4a Larp1 Larp4 Lars2 Ldha Ldhb Limk2 Lonp1 Lratd2 Lrpprc Ltbp3 Luc7l2 Ly6e Maoa Mbnl1
Mcm2 Mcm3 Mcm4 Mcm7 Mdh2 Mdm2 Mdn1 Met Metap2 Mical2 Mif Mki67 Ms4a2 Msh6 Msln Msn mt-Atp6 mt-Co2 mt-Co3 mt-Cytb mt-Nd1 mt-Nd2 mt-Nd4 mt-Nd5 mt-Nd6
Mthfd1 Mybbp1a Myh9 Myo5b Myo9a Myof Naa50 Naca Nap1l1 Nedd4 Neo1 Nes Nfat5 Nfic Niban2 Nisch Nolc1 Nono Nop56 Nop58 Npm1 Npnt Nrg1 Nrp1 Nsd2
Nuak2 Nucks1 Nucleolin Numa1 Nup188 Nup205 Odc1 P4ha1 Pa2g4 Pabpc1 Paics Papola Parm1 Pbrm1 Pcbp2 Pcna Pdgfb Pds5a Pdxk Pebp1 Peg3 Pgam1 Pgk1 Pgpep1 Phgdh
Phldb1 Phldb2 Pkhd1 Pkm Plk2 Plscr2 Plxna1 Plxnb2 Polr2a Ppia Ppid Ppl Prdx6 Prep Prmt1 Prpf8 Prrc2a Prrc2b Psap Psat1 Psmd2 Ptbp1 Ptges3 Ptma Ptp4a1
Ptpn13 Ptpn14 Pttg1ip Purb Rack1 Rai14 Ran Ranbp1 Rangap1 Rbbp4 Rbfox2 Rbm25 Rbm28 Rbm3 Rbm39 Rcc2 Ripor1 Rnf4 Rock2 Rpl10 Rpl13 Rpl13a Rpl15 Rpl18 Rpl19
Rpl21 Rpl24 Rpl26 Rpl29 Rpl3 Rpl31 Rpl32 Rpl4 Rpl41 Rpl6 Rpl7 Rpl7a Rpl8 Rpl9 Rplp0 Rplp1 Rps11 Rps12-ps3 Rps13 Rps15 Rps16 Rps17 Rps19 Rps2-ps10 Rps21
Rps24 Rps26 Rps27a Rps3 Rps3a1 Rps4x Rps5 Rps6 Rps8 Rps9 Rpsa Rpsa-ps10 Rrm1 Rrm2 Rrp1 Rsl1d1 S100a11 S100a6 Samhd1 Sash1 Scaf11 Sdc4 Sema5a Serbp1 Serpina3h
Serpina3i Serpine1 Sesn3 Set Sf1 Sf3b1 Sf3b2 Sf3b3 Sfpq Sh3d19 Shmt2 Shroom3 Slc22a23 Slc25a5 Slc38a2 Slc48a1 Slc7a6 Slco2a1 Slf2 Smarca4 Smarca5 Smarcc1 Smchd1 Smtn Snrnp200
Snrnp70 Snrpb Son Sorbs2 Sparc Spcs3 Spns2 Sptbn1 Sqstm1 Srrm2 Srsf1 Srsf2 Srsf3 Srsf5 Srsf6 Ssb Ssrp1 Steap2 Stip1 Supt16 Syncrip Tardbp Tcea1 Tcp1 Tfdp1
Tfrc Tgfbr2 Thbs1 Timp2 Tkt Tnfaip2 Tnks2 Tns1 Tomm20 Top2a Top2b Topbp1 Trp53 Tpi1 Tpr Tpt1 Tpx2 Trim28 Trp53inp1 Tuba1b Tubb4b Txn1 Txnrd1 U2af2 Uba1
Uba52 Ubap2l Ubb Ube2i Ubr5 Uhrf1 Usp7 Usp9x Utp20 Vcp Vmp1 Wnk1 Wnt4 Xpo1 Xpot Ybx1 Ybx3 Ywhae Zc3h7b Zfp36l1 Zkscan1 Zfp740

Study: GSE67207
